CPC006 HT115 6H-BRD-K52075040-44.4
Homo sapiens, Enrichr library LINCS L1000 Chem Pert

Set type: genes differentially expressed after treatment with a drug or compound
Resource: https://clue.io/

Up-regulated or higher (88):
DBH, PTK2B, BTD, SYNGR3, REEP5, HNF4G, HNRNPDL, BBS4, CASP10, CD81, MBNL2, DR1, PTPN21, GAS2, COPZ2, ASMT, ARHGAP19, ITIH4, CCND1, SLC27A3, POLD4, ACTG1, CTF1, VIPAS39, ATAD2,
IGHM, ERLIN1, ADCY2, ADH5, GAR1, CARMIL1, PTMA, ERAP1, HLTF, PHGDH, IGFBP1, MELK, ABCA1, B3GNT1, B3GALT1, PKLR, BAG3, CALM1, ARL6IP1, DMAC2L, WNT7A, REEP4, CLN3, KIF5C, AMZ2,
ANXA2P1, C6orf47, ANKRD12, TRIM3, HEBP1, OGFRL1, GADD45B, ARHGAP22, CCL17, CEP97, MYO1F, ANKRA2, CDHR1, BNIP3, ARHGAP35, ARHGEF16, HSP90B1, FAM149B1, INHBE, ERGIC3, DICER1, ANXA2P2, SH3BP5, SASH3, EN1,
MVB12B, EIF4E2, WSB2, CTTN, PCLAF, GGCX, GJB3, LOXL1, SFN, APEH, CD44, EP300, APOE

Down-regulated or lower (53):
ABHD2, ABHD6, ADAMTS7, ADI1, ADSL, AKAP7, AP3S2, APMAP, ARAP2, ARMH3, B3GALT4, B4GALT3, BAIAP3, BID, BLOC1S1, CALU, CEP57, CHCHD7, CHD3, CHL1, CNOT4, COPB2, CPOX, CRB1, DCAF8,
DLGAP1, DUSP7, EYA2, EZR, FERMT2, FZD7, GALE, GPATCH8, HAVCR1, HBB, HESX1, HLA-DRA, HPCAL1, ITGB4, ITPKC, LEPR, LIMCH1, LOC100508797, NALF2, NUS1P3, PDE4DIP, RAB11FIP2, RAD9A, RECK, RXYLT1,
STUB1, TP53BP1, YRDC
